Organism: Homo sapiens
Source: Harmonizome dataset DeepCoverMOA Drug Mechanisms of Action
Set type: drug perturbation
Association: gene-small molecule associations by differential expression of gene following small molecule perturbation
Measurement: protein expression by mass spectrometry

High expression (100):
TSPAN3, F5, CD63, NCOA4, APOB, FTL, FAM117A, NDFIP2, IFITM3, BCORL1, MAP3K5, SHLD2, CCDC102A, TSC22D2, HGFAC, GPANK1, AHR, NDFIP1, C1QTNF3, FHIT, HFM1, PLEKHH1, MPZL2, ADCY9, MTUS2,
IGFN1, SON, CHRD, TAX1BP1, CYTH3, SLC38A2, SLC6A6, ROR1, TMEM39A, LRP5, ROBO3, SHC4, ENC1, WTIP, MSX2, TMEM59, EFCAB7, KDELR1, ANKRD2, COQ10B, APOBEC3G, PPP1R15B, GRHL1, ZNF526, CCDC66,
HIVEP2, ACVR1B, CYP24A1, JPT2, C1orf52, KDELR3, SDCBP, SLC25A29, METTL6, AP1S2, FAIM, TNKS2, DERPC, SLC38A12, SLC35A3, SATB1, GATA2, NPHP1, LZTS1, SLC9A1, FAR1, CPTP, SLC19A1, ACVR2A, ODC1,
TTYH2, SPATA2, FRRS1, SCARB2, RPGRIP1L, C1orf122, KMT2C, SLC1A3, FTH1, ARHGAP23, ITM2B, ATP6V0C, TUBAL3, BAHCC1, KLHL21, CTDNEP1, SQSTM1, SNCA, MCPH1, PLPP2, CA8, SAXO6, CLCN7, CAB39L, CCPG1

Low expression (100):
- POF1B (POF1B actin binding protein)
- AZGP1 (alpha-2-glycoprotein 1, zinc-binding)
- PPP1R26 (protein phosphatase 1 regulatory subunit 26)
- NMU (neuromedin U)
- NPHP3 (nephrocystin 3)
- DNAL4 (dynein axonemal light chain 4)
- CCDC82 (coiled-coil domain containing 82)
- CPN1 (carboxypeptidase N subunit 1)
- ZNF496 (zinc finger protein 496)
- EPB41L1 (erythrocyte membrane protein band 4.1 like 1)
- TFPI (tissue factor pathway inhibitor)
- ZNF594 (zinc finger protein 594)
- IGFBP3 (insulin like growth factor binding protein 3)
- DKK1 (dickkopf Wnt signaling pathway inhibitor 1)
- ATP6V1F (ATPase H+ transporting V1 subunit F)
- CCN2 (cellular communication network factor 2)
- PLAU (plasminogen activator, urokinase)
- S100A2 (S100 calcium binding protein A2)
- GPC4 (glypican 4)
- OSBPL7 (oxysterol binding protein like 7)
- PIP (prolactin induced protein)
- GDF15 (growth differentiation factor 15)
- PTPN21 (protein tyrosine phosphatase non-receptor type 21)
- SUCO (SUN domain containing ossification factor)
- NDUFB8 (NADH:ubiquinone oxidoreductase subunit B8)
- SYNE1 (spectrin repeat containing nuclear envelope protein 1)
- TRIM7 (tripartite motif containing 7)
- QSOX1 (quiescin sulfhydryl oxidase 1)
- SP140 (SP140 nuclear body protein)
- COA4 (cytochrome c oxidase assembly factor 4 homolog)
- PLEKHJ1 (pleckstrin homology domain containing J1)
- COA5 (cytochrome c oxidase assembly factor 5)
- SMARCC2 (SWI/SNF related BAF chromatin remodeling complex subunit C2)
- CCDC112 (coiled-coil domain containing 112)
- ALPK3 (alpha kinase 3)
- FBXL15 (F-box and leucine rich repeat protein 15)
- NAAA (N-acylethanolamine acid amidase)
- KBTBD11 (kelch repeat and BTB domain containing 11)
- ZSCAN32 (zinc finger and SCAN domain containing 32)
- JUN (Jun proto-oncogene, AP-1 transcription factor subunit)
- SUGCT (succinyl-CoA:glutarate-CoA transferase)
- SPIDR (scaffold protein involved in DNA repair)
- NRP1 (neuropilin 1)
- GPC1 (glypican 1)
- LRRC46 (leucine rich repeat containing 46)
- CIAO2B (cytosolic iron-sulfur assembly component 2B)
- ZMAT3 (zinc finger matrin-type 3)
- PLAUR (plasminogen activator, urokinase receptor)
- JPT1 (Jupiter microtubule associated homolog 1)
- HAL (histidine ammonia-lyase)
- ZXDB (zinc finger X-linked duplicated B)
- CMTM4 (CKLF like MARVEL transmembrane domain containing 4)
- TIMM8A (translocase of inner mitochondrial membrane 8A)
- THSD4 (thrombospondin type 1 domain containing 4)
- AASDH (aminoadipate-semialdehyde dehydrogenase)
- MDK (midkine)
- HOXB8 (homeobox B8)
- GLI4 (GLI family zinc finger 4)
- ZNF286B (zinc finger protein 286B (pseudogene))
- TMSB10 (thymosin beta 10)
- SERPINE2 (serpin family E member 2)
- NFYA (nuclear transcription factor Y subunit alpha)
- SOX13 (SRY-box transcription factor 13)
- ULBP1 (UL16 binding protein 1)
- ATP8B3 (ATPase phospholipid transporting 8B3)
- ADCK1 (aarF domain containing kinase 1)
- SGSH (N-sulfoglucosamine sulfohydrolase)
- TEX15 (testis expressed 15, meiosis and synapsis associated)
- HINT2 (histidine triad nucleotide binding protein 2)
- FAM117B (family with sequence similarity 117 member B)
- SERPINC1 (serpin family C member 1)
- MRPL52 (mitochondrial ribosomal protein L52)
- TLL2 (tolloid like 2)
- COA6 (cytochrome c oxidase assembly factor 6)
- CHCHD2P9 (coiled-coil-helix-coiled-coil-helix domain containing 2 pseudogene 9)
- KLK7 (kallikrein related peptidase 7)
- ADIRF (adipogenesis regulatory factor)
- FUT1 (fucosyltransferase 1 (H blood group))
- MFN2 (mitofusin 2)
- P3H2 (prolyl 3-hydroxylase 2)
- CETN1 (centrin 1)
- MFN1 (mitofusin 1)
- ACBD6 (acyl-CoA binding domain containing 6)
- ELK4 (ETS transcription factor ELK4)
- MRPL50 (mitochondrial ribosomal protein L50)
- SDC4 (syndecan 4)
- MED8 (mediator complex subunit 8)
- ATOX1 (antioxidant 1 copper chaperone)
- NDUFA3 (NADH:ubiquinone oxidoreductase subunit A3)
- TPM2 (tropomyosin 2)
- COX7A2 (cytochrome c oxidase subunit 7A2)
- HAS3 (hyaluronan synthase 3)
- ZNF696 (zinc finger protein 696)
- TIGD5 (tigger transposable element derived 5)
- IGFBP5 (insulin like growth factor binding protein 5)
- UPP1 (uridine phosphorylase 1)
- GSTA1 (glutathione S-transferase alpha 1)
- NIN (ninein)
- LAMC2 (laminin subunit gamma 2)
- NDUFA7 (NADH:ubiquinone oxidoreductase subunit A7)

Gene set: TAK-779
Link: https://pubchem.ncbi.nlm.nih.gov/compound/183789
